Organism: Homo sapiens
Source: Enrichr library LINCS L1000 Chem Pert
Set type: genes differentially expressed after treatment with a drug or compound
Resource: https://clue.io/

Up-regulated or higher (45):
CAPRIN1, ZNF83, PSMC6, ABCF2, CRYZ, ASB1, ATP5MJ, ANKRD27, CDC27, ZNF821, KDR, GTF2A1, ABCD3, KIFBP, GPATCH3, STAT5B, COL5A1, TIMM17B, CTDP1, LYRM1, CLDN9, RELB, CD163, HBB, EGFR,
DEGS1, TFDP1, DPYD, ARHGAP26, KPNA6, AGXT, CHIC2, ARHGDIB, MLN, FAM120A, HROB, ZC2HC1C, CRLF1, OXCT1, PSME2, CAPNS1, BTBD7, CD47, GAPDH, PPIG

Down-regulated or lower (14):
- APBA1 (amyloid beta precursor protein binding family A member 1)
- C1orf35 (chromosome 1 open reading frame 35)
- CACNB2 (calcium voltage-gated channel auxiliary subunit beta 2)
- CCL5 (C-C motif chemokine ligand 5)
- CPNE6 (copine 6)
- CYP51A1 (cytochrome P450 family 51 subfamily A member 1)
- ITFG2 (integrin alpha FG-GAP repeat containing 2)
- KIR3DL1 (killer cell immunoglobulin like receptor, three Ig domains and long cytoplasmic tail 1)
- LDHC (lactate dehydrogenase C)
- NUBP2 (NUBP iron-sulfur cluster assembly factor 2, cytosolic)
- PLXDC1 (plexin domain containing 1)
- PROS1 (protein S)
- RFPL2 (ret finger protein like 2)
- RFX1 (regulatory factor X1)

Set: CPC001 VCAP 24H-ic 261-10.0
